Pro-Inflammatory Processing Nascent Supplement GSE38892 1
Mus musculus, Enrichr library RNAseq Automatic GEO Signatures Mouse

Study: GSE38892
Set type: genes differentially expressed between conditions of a GEO RNA-seq study

Up-regulated or higher (250):
2310034G01Rik, AC125149.1, AC182748.2, Adam22, Adgre4, Afap1, AI606181, Ajuba, Akap11, Aldh6a1, Alkbh6, Amd-ps3, Anxa11, Apc, Aplp1, Apoc2, Apoe, Arhgap32, Arl5a, Asah1, Asap2, Atrnl1, AW549877, Bnip3l, Btbd1,
Btf3-ps1, Btf3l4, Camsap2, Capn11, Capn7, Cbr1b, Cbx3-ps6, Ccng1, Ccser2, Cct4, Cebpz, Cep15, Cetn2, Cfh, Clec4a2, Clec4a3, Cltc, Cnih1, Cnot2, Colec12, Csnk2a1, Cyp4v3, Dennd10, Dennd6a, Dip2c,
Dmxl2, Dnaja4, Dnajb9, Dock7, Dpp8, Dstn, Dusp12, Dync2h1, Eid1, Eif3e, Eif4a2, Eif4ebp2, Eif5a2, Eps15, F13a1, F9, Fam135a, Fam91a1, Fastkd2, Fbxw2, Fcrl2, Fkbp7, Galnt4, Gdi2, Gdpd1,
Ggh, Gls, Gm12696, Gm13237, Gm13810, Gm13812, Gm13835, Gm15387, Gm16042, Gm18537, Gm20657, Gm20716, Gm20775, Gm20784, Gm21378, GM21967, GM28048, Gm28635, Gm29216, Gm35106, Gm6158, Gm7985, Gm9794, Gm9938, Gmfb,
Gmps, Hgsnat, Hprt1, Igf1r, Ipmk, Itfg1, Itgax, Kcnc3, Kif2a, Klhl9, Lactb2, Lars2, Lmbrd1, Lrp6, Lrpprc, Ltn1, Lypla1, Lyz2, Maco1, Magee1, Mapk14, Mb21d2, Med30, Mettl4, Mia2,
Mios, Mmgt1, Morc2a, Mpeg1, Mrc1, Mrps12, Ms4a7, mt-Co2, mt-Co3, mt-Cytb, mt-Nd3, mt-Nd4l, Mthfs, Mturn, Mtus2, Ncoa4, Ndufa6, Nop10, Nudt2, Ocrl, Pan3, Pgap1, Phf10, Phyhd1, Pik3c2a,
Pirt, Pkd2l2, Pls3, Plxdc2, Pnpla8, Polr2b, Pop4, Pot1b, Ppa2, Ppp1ccb, Ppp1r3e, Prkcb, Pten, Rab11b-ps2, Rab33b, Rabgap1l, Rac1, Ralgps1, Ranbp6, Rasa1, Rbbp4, Rbfox2, Rnf13, Rnf130, Ro60,
Rpl10, Rpl10a-ps1, Rpl14-ps1, Rpl19-ps12, Rpl22, Rpl26, Rpl31-ps8, Rpl35a, Rpl39-ps1, Rpl5, Rpl7, Rps15a, Rps20, Rps24, Rps27, Rps27rt, Rps3a1, Rps4x, Rps7-ps3, Sbf2, Scn1b, Selenop, Setx, Skp1, Slc25a36,
Slc26a2, Slc35a1, Slc36a4, Slc38a6, Smad5, Smarce1-ps1, Smim13, Smurf2, Snx27, Spcs3, Spred3, Sult1a1, Sypl1, Tacc1, Tbc1d12, Tbc1d23, Tfb2m, Tfrc, Thap12, Tmem267, Trf, Ttc32, Tubgcp4, Tusc3, Ubr3,
Ugt1a7c, Uhmk1, Usp28, Usp33, Ust, Vps13b, Vps25, Wtip, Xlr3b, Zbtb33, Zcchc14, Zfand6, Zfp111, Zfp119a, Zfp148, Zfp180, Zfp2, Zfp386, Zfp869, Zfp940, Zfp964, Zfyve9, Zmym2, Zmym4, Znrf2

Down-regulated or lower (250):
Uimc1 Pira2-ps1 Ramp2 Irf7 H2-Q1 H2ac10 Gm9531 Gm8343 GM29236 Gpx7 Siglec1 Ndufa13 Pkmyt1 Grn Polr2l Rpsa-ps11 Oas1g Dnajc17 Gipc1 Gm17509 Ltf Oas1a Gm5863 Tspo Cimip2a
Ptma Gm7129 Gm10284 Gm5513 Bnip3l-ps Gm8100 Pmf1 Gm5921 Fkbp8 H2-T23 Oas3 Mad2l2 Ly6a Fzr1 Irf9 Gm12286 Oasl2 Ripk3 Ltbp2 Gm8565 Gm5270 Eef1a2 Cdk5rap2 Gm7331 Gm3671
Gm5828 Cpne8 Tmsb10b Ngp Prtn3 Gm15421 Ndufa11b Fkbp2 Gm9358 Chchd6 Rps19-ps6 Gm3375 H1f10 Gm4332 Marveld2 Rps8-ps5 Tpx2 Lmf2 Eef2-ps2 Sncg Rnaseh2c Gm5652 Wdr38 Phyhip Gm6283
Trim46 Slfn5 Nnt Sdf2l1 Plac8 Gm15427 Shkbp1 Rpl7a-ps3 Gm12091 Rpl15-ps6 Gm13882 Gpaa1 Gm5272 Itgb7 Rps2-ps5 Atp5f1d Tmem160 Ints1 Fth-ps2 Gm9923 Camk2b Gm29164 Micos13 Gm17324 Gm18666
Gm10293 Ncoa4-ps 2310009B15Rik Pear1 Hspb1 Ifi27 Gm13841 Spint1 Gfra2 Gm27029 Slc9b2 Ppp1r37 Cebpe Dctn3 Cd34 Cand2 Ndrg2 Tmem116 Sdc3 Gm8357 Adam33 Hspbp1 Capg Oas1c Eps8l1
Ddost Gm15599 Gm7132 Tuba1b Gm13326 Gm10175 Treml2 Gm9081 Tent5c Me3 Gm17669 Gapdhrt Mxd3 Ly6e H3c6 Adamtsl5 Gm5350 Acta1 Cd300lf Sgta Npy Gm4968 Gm18588 Gm33707 RP23-348F1.1
H2-Q6 Trip6 Armcx2 Gm14760 Gm6136 H2-Q2 Tlcd5 Gm5787 Gm4929 Gm16409 Lgals9 H2-D1 Gm8210 Csrp2 Mvb12a Rpsa-ps10 Gm7224 Il11ra1 Itgb2l Gm13464 Tspan7 Chchd10 Uchl1 Gm5389 Gm7847
Gm7823 Grtp1 Gm11658 Adam15 Rdh5 Sf3b5 Gpi-ps Rpl18a-ps1 H2-T11-ps Gm21988 Fbl-ps2 Gm12182 Eno1b Gm9800 Tll1 Gm10481 Gm8349 Gm9522 Gm5637 Nme2 Ppia Csdc2 Bud23 Rpl35 Snrpd2
Pepd Ifi27l2a Samd11 Gm5525 Lypla2 Rtp4 Rpl10a-ps2 Gm19029 RP23-79K4.4 Tma7 Esam Gm5855 Gm13904 Arhgef40 Nes Prkg2 Tmem184a Piezo1 Rbx1-ps Akt2-ps Gapdh-ps14 Ube2c Oas2 Gm14165 Rex1bd
Serf2 Lgals3bp Cdkn1c Shisa5 Gng11 Pik3c2b Babam1 Ccdc124 RP24-229E19.1 Rimbp2 RP23-442K7.6 S100a11 Fam149a Mrpl4 Gm11353 AI413582 Rccd1 Rps3a2 Gm5786 Axl Pkm AY074887 Snx22 As3mt Gm11453
